Set: BA-75-VA57_10uM
Species: Homo sapiens
Database: Harmonizome dataset NIBR DRUG-seq U2OS MoA Box Gene Expression Profiles
Description: Dose=10uM, 7-[[5-chloro-2-(2,4-dimethoxyanilino)pyrimidin-4-yl]amino]-2-methyl-4-[4-(4-methylpiperazin-1-yl)piperidin-1-yl]-3H-isoindol-1-one, FAK inhibitor targeting PTK2 (Novartis, 67037549)
Link: https://pubchem.ncbi.nlm.nih.gov/compound/67037549
Set type: drug perturbation
Association: gene-drug perturbation associations by differential expression of gene following drug perturbation
Measurement: gene expression by RNA-seq

Increased expression (73):
KISS1, MYL2, CD63, NPC2, CTSB, PPP1CA, TIMP1, ATP6V0B, TGM2, RPL18A, C12orf57, HDAC5, CRYAB, FAU, TMEM219, ARF6, PHC2, RPS5, SAA2, APOBEC3B, TMEM256, PHPT1, ITGB5, RPS4X, RPL28,
SMIM29, RPS9, IFITM3, SSR4, TNNI3, ID3, C19orf33, RPS17, RHOC, RPL15, SCARA3, RPS10-NUDT3, COX6B1, APRT, RPL37A, PSMB1, CMTM3, HRNR, PFN1, COX5B, RHOG, BLOC1S1, ARHGEF39, LGALS1, LRRC8A,
RPS19, SLC3A2, CST3, LSM7, GPX4, C1orf198, RPL13A, HMGA1, TSPAN4, RPS15, MZT2A, CCNI, SERF2, COX8A, S100A9, PSME1, CLEC11A, GPR176, PTP4A3, ALPL, DPM3, M6PR, PFDN5

Decreased expression (81):
- ELAVL1 (ELAV like RNA binding protein 1)
- NDUFAF8 (NADH:ubiquinone oxidoreductase complex assembly factor 8)
- LOC112694756 (uncharaterized LOC112694756)
- JPT1 (Jupiter microtubule associated homolog 1)
- NEFL (neurofilament light chain)
- CCT7 (chaperonin containing TCP1 subunit 7)
- PFKP (phosphofructokinase, platelet)
- PGK1 (phosphoglycerate kinase 1)
- HNRNPA2B1 (heterogeneous nuclear ribonucleoprotein A2/B1)
- SNAPC1 (small nuclear RNA activating complex polypeptide 1)
- CNN1 (calponin 1)
- VCP (valosin containing protein)
- S100A10 (S100 calcium binding protein A10)
- CALB2 (calbindin 2)
- DHRS2 (dehydrogenase/reductase 2)
- KRT75 (keratin 75)
- SUGP2 (SURP and G-patch domain containing 2)
- GNPDA1 (glucosamine-6-phosphate deaminase 1)
- HSPA1A (heat shock protein family A (Hsp70) member 1A)
- GLIPR2 (GLI pathogenesis related 2)
- EEF1A2 (eukaryotic translation elongation factor 1 alpha 2)
- FKBP4 (FKBP prolyl isomerase 4)
- UQCRFS1 (ubiquinol-cytochrome c reductase, Rieske iron-sulfur polypeptide 1)
- RBM5 (RNA binding motif protein 5)
- SLC25A21 (solute carrier family 25 member 21)
- DNAJC5 (DnaJ heat shock protein family (Hsp40) member C5)
- CCND2 (cyclin D2)
- KDM4B (lysine demethylase 4B)
- HNRNPM (heterogeneous nuclear ribonucleoprotein M)
- SOX17 (SRY-box transcription factor 17)
- SNRPC (small nuclear ribonucleoprotein polypeptide C)
- NF2 (NF2, moesin-ezrin-radixin like (MERLIN) tumor suppressor)
- DEF8 (differentially expressed in FDCP 8 homolog)
- TFRC (transferrin receptor)
- EEF2 (eukaryotic translation elongation factor 2)
- BAIAP2 (BAR/IMD domain containing adaptor protein 2)
- PFDN1 (prefoldin subunit 1)
- TOMM40 (translocase of outer mitochondrial membrane 40)
- MED24 (mediator complex subunit 24)
- MYT1 (myelin transcription factor 1)
- TOMM5 (translocase of outer mitochondrial membrane 5)
- RBM3 (RNA binding motif protein 3)
- NPPB (natriuretic peptide B)
- MAPK14 (mitogen-activated protein kinase 14)
- TXNL4A (thioredoxin like 4A)
- GAS2L1 (growth arrest specific 2 like 1)
- SMIM10L1 (small integral membrane protein 10 like 1)
- FAM131A (family with sequence similarity 131 member A)
- CMBL (carboxymethylenebutenolidase homolog)
- WNT5A (Wnt family member 5A)
- HNRNPR (heterogeneous nuclear ribonucleoprotein R)
- EXOSC10 (exosome component 10)
- PRRC1 (proline rich coiled-coil 1)
- MED10 (mediator complex subunit 10)
- CGREF1 (cell growth regulator with EF-hand domain 1)
- TPI1 (triosephosphate isomerase 1)
- TMEM79 (transmembrane protein 79)
- CLU (clusterin)
- NME1-NME2 (NME1-NME2 readthrough)
- PRPF8 (pre-mRNA processing factor 8)
- ELOA (elongin A)
- ARF1 (ARF GTPase 1)
- ENO1 (enolase 1)
- EIF3B (eukaryotic translation initiation factor 3 subunit B)
- CSDE1 (cold shock domain containing E1)
- COX10 (cytochrome c oxidase assembly factor heme A:farnesyltransferase COX10)
- HDLBP (high density lipoprotein binding protein)
- CLSPN (claspin)
- ADGRG1 (adhesion G protein-coupled receptor G1)
- YWHAQ (tyrosine 3-monooxygenase/tryptophan 5-monooxygenase activation protein theta)
- PSMD3 (proteasome 26S subunit, non-ATPase 3)
- POLR1A (RNA polymerase I subunit A)
- CAPRIN1 (cell cycle associated protein 1)
- MT1E (metallothionein 1E)
- SRSF9 (serine and arginine rich splicing factor 9)
- FAAP24 (FA core complex associated protein 24)
- EFNA3 (ephrin A3)
- TTYH1 (tweety family member 1)
- TMSB4X (thymosin beta 4 X-linked)
- WDR76 (WD repeat domain 76)
- ASB6 (ankyrin repeat and SOCS box containing 6)
